Organism: Homo sapiens
Source: Harmonizome dataset Carcinogenome Chemical Perturbation Carcinogenicity Signatures
Set type: small molecule perturbation
Association: gene-small molecule perturbation associations by differential expression of gene following small molecule perturbation
Measurement: gene expression by L1000 assay

Increased expression (1000):
COMP, PTK2B, EML3, TIMP2, VAV3, FSD1, H2BC21, MMP2, CPSF4, TAF5, TERT, MPC2, DIPK1A, ARL4C, IFNAR1, EGF, MYL9, BUB1B, CHST4, FOXH1, LRIG2, STARD5, PPP1R13B, LYN, ICAM5,
NFATC4, SEMA6B, KCNA10, PDE1B, LIN28A, HSF4, DPP4, GPRC5D, TMEM143, TRAPPC6A, ZNF586, CIAO3, PDGFRB, CAMKV, SLC15A3, AJAP1, RSPH6A, DNMT3A, GHR, ARL4D, ADAMTS12, GABRA4, DOT1L, CERK, WNT3,
SLC28A3, MOB3B, DCAF4, TESK1, NOTCH1, HOXC5, GALR3, ADM2, KCNK5, LOC102725023, TBC1D31, OR2C1, FUT1, P2RY4, PRKCI, PIK3CA, SCNN1D, MUC3B, FFAR3, ARID5B, SLC4A5, KLHL1, APOBR, GRIN2A, EPN3,
CSPP1, GJA9, BDKRB1, ATP6V1B1, RAPGEF3, DFFA, OR3A3, ZNF701, VWA7, TREML2, TSNAXIP1, APOE, SOCS2, RECK, CCDC33, CDX4, CEP164, OMP, KIF26B, HOXA3, PTGS1, GPR21, NACAD, SPIN2A, RUSC2,
IGFBP5, ACTL8, NFKBIE, SSTR4, SHB, WASHC5, GAS6, ZNF550, GRIK4, RBP4, GPR6, SCIN, PMFBP1, VENTX, SLC22A14, ZNF304, GNB1L, SLC9A2, TRIM46, ZNF415, ZNF215, CELA2B, RBPJL, ZNF154, KDM8,
IFT56, ADAM11, INSRR, HHLA1, GPR176, CLDN14, ARHGEF2, PPOX, ACVR2B, HOXB1, AIPL1, ZFR2, JCAD, RAB21, CACNA1C, DGKI, RORC, BRME1, DAGLA, SLC39A2, SMNDC1, KRT83, TREM2, A4GNT, HAO2,
KRT32, SCN3A, LINC02210-CRHR1, GRB7, PRDM12, PODNL1, C5, ABCF1, GSG1, SNX7, RARG, KCNA1, KCNE2, THSD4, BNC2, TRHR, HTRA1, H1-3, CRYBA4, CCL7, GHRH, FETUB, ICAM1, NHERF4, KLK14,
ZMAT4, KCNIP2, PLCH2, MCHR1, SLC7A4, KATNIP, WT1, SIGLEC9, ACVRL1, KLC3, KREMEN2, PLA2G15, LYZL6, H3-4, ZPBP, CELF3, VTCN1, AMH, NECAB2, LOC124906280, TEDC2, EMC10, RNASE12, ELL, MOCS1,
C2CD2L, FNDC8, ZNG1A, KIAA1614, ZNF682, TAF6L, CAPN11, ETV3, FGFR4, UBQLN2, GNAT1, SNAI2, DNAH2, SSTR3, DCAF15, BMP4, OVOL1, LOXL1, UNC5B, AGL, DDN, AKAP5, ARMCX4, SCN2A, LOC102724652,
PAX1, RASA4B, PRSS16, UBE2L6, KCNJ14, AQP7, PLA2G4A, ARR3, LRRK1, PDIA2, PLAAT4, MMP23B, NTRK1, CCDC71, CILP, RCBTB2, KCNAB1, PLCL1, PAX4, RFX1, GNAT2, LFNG, CA7, PPP1R14D, H2AP,
TDRD12, CCR9, HCN4, TRAPPC14, PRLH, CYP17A1, OVGP1, DNAH17, VAC14, AIRIM, GK2, LPCAT4, DNAI4, C8G, PLAAT2, HEYL, ISYNA1, ZFPM2, ADTRP, PELI1, H4C7, PCDHB1, PRKCG, PPP2R5E, ACR,
CTIF, MC3R, SGMS1, SLCO3A1, MARK2, ISOC1, GDF3, PRSS50, PITPNM3, BLNK, PDYN, SLC66A3, MMAB, AANAT, WNT6, H2AC7, EIF5A2, FCHO1, CHST5, GP9, STAU2, SCN8A, TP73, HABP2, NTN1,
CHRM4, ENTREP2, CIBAR1, HTR3B, TEF, CAPN9, GJA3, WNT2B, KIR3DL1, SEMA7A, ZNF8, CALM3, PKP2, TAF4B, IL12RB1, ENDOU, IL25, MUC1, SUPV3L1, OPRK1, RPS6KA6, PRDM9, SCAMP5, DDX11, FCGR2B,
RFPL3, PALMD, ANGPTL2, CFAP69, MTOR, PRKACG, FGF21, CRYBB3, DGKB, GSDMB, TULP2, NR5A1, GPR63, PRAMEF10, CLDN6, IMPG2, FGF16, AMELY, SHH, POU2F3, PLPPR4, TREH, CCL2, HPCA, PSORS1C1,
CEACAM4, TAS2R3, TBX6, DAO, FSCN2, IFT74, ZNF221, SPATA7, FBXO41, APOL5, MTNR1A, IL7, RDH16, MSR1, GRPR, H2AC4, WRN, MAPK12, SHCBP1L, HOXC4, MIMS2, JAG2, CRIPTO3, GIPR, ACTL6B,
LOC128966586, HTR2C, MAMLD1, MTMR10, PCDHGA1, ZNF250, FGF23, WDR91, SLC6A5, CD207, SULF1, EPS8L1, ADAMTSL4, TGFB3, NXPH3, TLX2, TNFRSF11B, OTUB1, IPO13, CLDN17, EPHA3, CAB39L, H2BC3, UTF1, RHBDL1,
PGK2, OVOL3, ZBP1, ZNF816, HSF1, KRTAP5-3, PIK3R5, STYK1, CACNA1H, PKD2L1, ERN1, TLN2, DNAAF8, CELA3A, FBXO24, DGCR2, RAI2, KCNJ5, OXT, SCAI, DNASE1, RPAP2, GLT8D2, MACO1, CABP2,
FZD8, PRKG1, TMEM223, ANGPTL8, IFNW1, GBA3, PDE12, CCDC9, ACSM3, XDH, INHBC, ZNF257, KCNK7, NEUROG3, EXT1, PRMT8, BTK, IL36R, STON1, GNG13, NCR2, FGF22, IFT54, ALX3, ZNF471,
ARHGAP28, GATA6, NANOS1, ST8SIA3, WRNIP1, PSMB10, RIMS3, FCRLB, BMP10, P2RX6, PACC1, MAGEC3, DUSP11, DOC2B, DNASE1L2, GPRIN1, DUSP21, MYO3A, KLK8, SAP25, ACTL7A, GNB3, PGM5, FAM76A, ZG16,
SLC30A4, ARPIN-AP3S2, NHLH1, GUCY2D, CDK3, CIRSR, USP29, FTCD, HOXB8, ST3GAL2, POU3F3, H3C7, CMKLR2, PCDHGB5, CNNM2, TAC3, TCL1B, OR2H1, EFCAB6, NGB, GRIN2B, DGKQ, SLC4A3, SLC6A12, CELSR2,
SLC24A4, MAPK11, PCDHB8, GATA1, SLC34A1, SLC12A9, RIC3, NPHP1, TAF1C, TEX13A, CYP26A1, ARL15, ZNF549, CNOT3, ITIH4, OPN1MW3, TSSK2, KIF24, ARHGAP22, COL8A2, RGL4, NOVA2, ZNF331, RPGRIP1, GUCY2F,
OR10J1, TSSK1B, S1PR5, AEBP1, CTRB2, ZNF671, CXCL11, TAS2R16, MTFR1, MINK1, RHAG, LIPF, MAN2C1, SEC14L4, ABCC10, LEFTY1, CSF1, ZNF350, CLEC5A, MOGAT3, NEU3, KERA, PDHA2, TXNL4B, NTNG2,
RCVRN, LMAN1L, IL9, PLA2G7, TRPV5, FBXL12, PROP1, ADCYAP1R1, ZNF74, S1PR2, FSHR, DRD2, BTG4, GJA8, GCG, GHSR, CASP1, RAPGEF5, IL1R1, FGFR2, RASAL1, SIGLEC6, COL19A1, CACNA1B, E4F1,
ATP11B, KIR2DL4, FEZF2, THRB, ITFG1, SYNPO2, SCRT1, ADAMTS2, DRD3, H2BC17, CD300C, B3GALT1, SARM1, GUCA2B, NPVF, ETV2, MMP13, STX4, SH2D3A, SLC6A7, SLC27A6, OR1A2, IQSEC2, SLC4A8, SSTR1,
GPR15, FSCN3, PCDHGA9, SYP, BCL2L14, ARHGAP32, DNAJC17, FGF5, OR11A1, BTNL2, TMEM259, HTR1E, VASH1, SERPINA6, CTSD, CCDC177, BNC1, CCDC134, EMX1, ADCYAP1, EML1, GPR68, ZIC3, FCGBP, LRRC3,
JPH3, EMILIN2, TRIM10, KMT2D, PRAMEF12, TCF20, ARMCX5-GPRASP2, JHY, CTRL, PRKCE, CFAP46, GPR132, POU6F2, ASIC3, DTX3, TNFRSF11A, PLEKHH3, BCL2L10, AP3B2, OPRD1, MGAM2, CCIN, CD2AP, GPR25, SOX2,
ATOH1, CNNM4, CAMK1D, OBP2A, AIFM2, MC5R, MMP24, OR7A10, ARSF, KIAA0930, PROZ, LUZP4, GRM4, SORCS3, SBDS, THUMPD2, PAX8, ZBTB3, NCAPD2, SIGLEC1, MS4A2, PRRG3, NPAP1, PTGDR2, TEX12,
SLC7A10, EPB41L4A, ZNF749, GNRH2, SNAPC4, ANKS1B, PLA2G4B, POU5F1, PLA2G2F, FAABTP, XCR1, PTTG2, EPHB1, CRX, RBM41, ZNF423, SLC6A16, SRY, SSBP3, EHMT1, PPIL6, GJB5, TACR3, FOXL1, DOK3,
CRIM1, GDPD3, TDRKH, H1-2, CNTFR, ZNF180, RAI14, GSC2, PCDHGA11, TREX2, CHAC1, KCNQ2, PDZD7, PLGLB2, TRIM15, GCGR, GRAMD1C, CHRM5, ELMO3, SLC5A2, IFNA8, CHIT1, SLC13A4, GJA5, GPLD1,
CLCNKB, TCEANC2, BRSK2, RPUSD2, NPFFR1, OR3A1, MAP3K20, PALM, FRMD1, ALX4, MMP27, NDOR1, KALRN, ADAM2, GRM7, DGKA, RXFP3, STXBP5L, IL22, CIDEA, COL6A1, IL26, CRYBB1, ZNF665, PITX3,
DLK2, FRMD4A, MRM1, ARHGEF15, DRP2, MPPED1, KLF15, OR10H3, GRM5, CDHR1, GPR12, SQOR, CHRNG, PNLIPRP1, LOC102723996, TAF1B, MYNN, TAS2R7, NHERF2, SMPD3, CLCN2, ATG10, ANO2, CALCR, ZNF197,
MASP1, INS, HBZ, TFRC, CHRNA6, TNFRSF10D, CLEC10A, OPN1SW, RPGRIP1L, TTC22, UGDH, SOX1, PRDM10, SPMAP2, GLRA1, MLLT1, NPBWR2, ACVR1B, TMEM59L, ADAM30, TAAR5, DKK3, CDKL1, DPEP1, ARHGAP33,
SLC5A3, SH2D3C, HBQ1, ENTPD5, NXF3, SLAMF8, EPAS1, NRDE2, PSG3, WNT1, DIPK2B, PAFAH2, GPR50, HAPLN2, OR2S2, NHLH2, FOXB1, PCDHA10, NEUROG1, GPALPP1, NCR1, CPTP, AKAP4, MEF2B, TOP3B,
ADAM20, ADAP2, PTPRN, H2AC6, AKAP3, KIR2DS4, KDM6B, ARSA, PAX7, GPR137, UCP1, LIN7B, G6PC2, HLX, OR12D3, NEUROD4, GPR3, SLC28A2, MMP15, NMBR, MEAK7, CELSR1, ZNF613, MRPS18C, OR2F1,
KLF1, BRDT, PLXNB1, TUB, CYB5R5, NCDN, TLR3, TMEM8B, HNF4G, TTC23, BAK1, NOTCH3, PRDM14, MBTPS1, NANOG, TRABD, IPO8, SLC1A6, LY6G6C, RASL11B, NEO1, POLR3B, NTN3, CHD6, SOCS4,
GPR173, SLC6A13, TBX5, PDCD1LG2, GALR2, NPY4R2, ZNF500, KLK10, TMPRSS5, ZNF440, GRIA4, AIRE, RFX3, SIPA1L3, TNP2, CENPT, KIF13A, L1TD1, MED25, PHEX, FNDC11, GUCA1ANB-GUCA1A, FKBPL, CA5B, SLC26A1,
KCNJ9, PAOX, OR2J2, MRLN, FOXD3, PPEF1, LOC124900193, CTRC, KCNH6, MZB1, POU4F3, GPR75, RAG1, TTYH1, HIC1, AVPR1A, TSBP1, KCNK13, PRMT7, SPTA1, ZNF235, MAPK8IP2, EIF2B4, PAPOLG, CLXN,
CACNG3, ITIH1, UGT1A8, PLA2G12A, SLC22A13, RALYL, LRIT1, LHX3, ZNRF4, H4C15, NPRL2, KDM6A, GFI1B, LGALS12, ITGB7, B3GALT5, GRM6, AMELX, CBFA2T3, CABP1, PSG11, TRPM8, USP53, SLC1A4, SLC16A8,
SOX21, NECTIN3, CCDC82, IL3, LRRC14, KLK1, RFPL2, TBXA2R, CDKL5, PTPN21, ARL2BP, NRP2, LRRN2, OR2B6, SCN9A, DOCK4, SPAM1, TSKS, IMPG1, MSI1, SLC38A7, ZNF839, ARHGEF4, ONECUT1, GPATCH2L,
ADAMTS20, CCDC40, IDO1, SLC38A12, PGLYRP4, SCN4A, PPFIA2, NOX3, FST, TAGLN3, CATSPERG, SLC8A1, HTR4, GALNT8, OR2J3, AMHR2, HLA-DRA, PCK1, CIITA, SCN3B, RLN2, TNFRSF25, AGPAT4, THPO, COL1A2

Decreased expression (524):
UQCR10, CRTAP, MRPS16, TNIP1, ILK, PUF60, TARBP1, PAFAH1B3, OXA1L, LYPLA1, NDUFB1, PCBD1, LAGE3, GNAS, GDF15, NDUFA1, PSME1, MSMO1, PSMG1, TIMM9, BUD23, STUB1, DECR1, CCNB2, SDHB,
CAPNS1, COX6B1, WDR83OS, ENOPH1, ATP5F1E, DHRS7, B2M, CD81, DYNLRB1, IBTK, CH25H, EZH2, HACD1, HMG20B, ACTG1, COX7A2, PFN1, SERPINB6, ANXA3, WDR1, GALE, MRPS33, ANXA2, PSMB8, PSMD8,
FABP5, EDF1, TMSB4X, ETFB, NIPSNAP1, ATP6V1G1, RPN2, TFB1M, UQCC1, FZD7, RPS27A, ODAM, RPA3, NECAB3, XPC, COX5A, SNUPN, ARL6IP5, TCIM, PRKCH, NT5DC2, RGS2, NHP2, XPNPEP1, ARFIP2,
BCL7B, TMED3, TCTA, SLIRP, AMDHD2, FKBP3, POLR2I, TENT5A, NFIL3, NDUFB11, BTN3A2, RPL36AL, POTEF, EMID1, RNASE7, MIA, PPP1CA, ATP5PF, CHPT1, NLRP2B, PARP4, CDK4, CMC2, COX17, NME4,
TMEM258, TMA7, MOAP1, NEDD8, UBE2E1, CLTC, NDUFB3, LRBA, EPRS1, ATP6V0E1, SLC41A3, SDR39U1, EIF3I, RPS26, PHF11, NIT2, RPS27L, SLC35F2, TMCO1, CD99, UBC, SELL, RAD51C, LRPAP1, ANP32B,
PABPC1, PCDHB16, TCEAL4, OXSM, ATOX1, VAT1, GYS1, HINT1, ANXA7, PPA2, LOC112694756, ICAM3, EIF4EBP3, CDK2AP1, SEC13, HSD17B10, COPZ1, HDAC1, CNPY2, UBL5, UBB, STX1A, GLB1, MKRN2, RPS25,
RAB5IF, SLC25A11, TUBA1B, SNX6, DCPS, DDB2, DUS1L, STMN1, UQCRQ, CDK7, TTC1, CDC20, RPL36, BID, ACP6, RPL9, SF3A1, SRPRB, ATP6V0E2, PFKP, DCTD, AKT1, NDUFC1, COX7C, COX7B,
MRPL17, NELFE, SEMA4D, GGNBP2, MCUR1, MDH1, TSPAN3, TACC3, F8A2, MNAT1, PIGP, SNRPE, RPS10, RPL27A, PRMT5, CHMP6, RPL32, PEBP1, COCH, RPH3AL, CD151, TUFM, RPLP0, CDC123, MSRB1,
RAB5A, TOP2B, NSA2, UBE2C, AXIN1, ETV1, MAPKAPK3, GGH, ATP5PD, PRAF2, LDHD, RTRAF, UBE2NL, RPS27, NNT, INTS3, PSMB4, SEC61A1, PRKAR1A, SRRD, FSTL3, GYG1, JPT1, PDCD5, RPS15A,
CASC3, IFITM3, TPX2, POMP, C1QBP, PSMB7, MRPL33, KIF20A, SF3B5, TBP, MAGED1, HLA-A, KIF14, SLC25A3, CARMIL1, PRKAG1, ANKRD10, YTHDF2, CCNI, IDI1, CCT4, MRPS7, NELFCD, PGM1, UBE3C,
TXNDC9, RPS19, NPM1, TRAPPC3, TOMM6, ATP6AP1, RPL34, CNIH1, BZW1, ARMCX6, ZNF106, MSX1, ZMAT3, ARL6IP4, RPS3A, RPL7, ARPC1B, EEF1A1, IARS2, MRPL12, NPC2, DDX5, MRPL23, GCSH, GOLPH3,
ECHS1, HAUS4, ZNF274, NAP1L4, CPVL, VTA1, INPP4B, RPS6KA3, RSAD1, WSB2, DCK, RPL19, RPL30, HSPE1, RPS23, ATP5ME, DSN1, RPL12, COQ2, TPT1, ANKRD17, RPL41, AAR2, GRSF1, CDC42SE1,
ATP5MJ, LYRM4, FAM50A, RPS13, TRIM16, COXFA4, RPS18, CBR3, DENR, RPL18A, RNASEH2A, CRYL1, CAVIN2, RPL23A, GMPPA, MRPS2, INTS12, SEPTIN6, THYN1, SH3D19, RPS8, RPS4X, MYL12B, B4GAT1, RPS7,
RPS15, NFKBIA, MMP24-AS1-EDEM2, CRK, NDUFA3, ITPRID2, SACS, TRAPPC4, IRS2, ECI2, RBKS, PEF1, MOCS2, CAP1, TM9SF2, POLD4, SLC25A46, KRT10, DYNC1H1, LSM3, LGALS3BP, PHB2, TUBA1C, CAPN7, CHRNA5,
PM20D1, H3-3A, STX10, ASF1B, SEC11A, RPL27, PTER, ATP6V0B, CHCHD2, PPIA, GNPDA1, TALDO1, HDAC2, RPL35, SEC16A, PSMA3, ANAPC5, ORMDL2, IL32, TRPC4AP, ADI1, FASTKD5, COPB1, RPL21, SNRNP25,
TMEM147, SIX1, ANXA6, LANCL1, RPLP1, ARPC5, CD320, CST3, PRDX1, KIF2C, UQCR11, STAMBP, IER2, FOSL1, BTBD3, FTL, JADE1, LTF, APOO, PSMB6, ARPC1A, ARGLU1, CXCL1, FPGS, ATP5PO,
PMPCA, SAV1, CUEDC2, ALDH9A1, NFS1, PLIN3, AKIRIN1, SNRPG, CCNA2, LAMTOR2, RHOF, MAGEA1, FRG1, GTF2H5, FIS1, SPAG7, SNX3, MLLT11, NDUFS5, CD58, FIBP, CLOCK, S100B, STX16, PTPN12,
TTC31, PMF1-BGLAP, PRPS2, RBM42, VMP1, ASCC3, RHOB, RPS17, MGST2, KRT18, TERF2IP, TSPAN6, MARCHF7, RPS24, IMPDH2, LYRM2, UQCRH, BLVRA, LRIG1, PARP1, DDX46, RPS11, STAT1, CSTF3, SETD5,
LTBR, KRT17, MRPL42, RNF114, RPL39, NEK7, POP5, RNF4, GRPEL1, COPS4, FASTKD3, GAPDH, P4HA2, KAT7, MARF1, PYCR1, BACE2, SNX24, SMAD2, CMTM6, INPP1, YRDC, CCT7, TBC1D4, POLR2L,
GRWD1, TMEM11, NPR2, RPL7A, GTF2E2, GOT2, PIP4K2A, CYTL1, DDTL, MUC7, PLAC8, CCNB1IP1, MYC, PPIE, OLA1, USP39, DARS1, CCDC90B, CMPK1, BCAS3, NUP43, SKP1, HAX1, NDUFAF3, LOC100533997,
TFG, TBCB, TRAF1, POLA1, PHGDH, UQCRC2, MALT1, SYNM, ANP32E, DEK, GTF3A, DHPS, TAF7, STOM, ERAL1, RPL13A, PPID, GSTP1, MGST3, NCOA4, ANO10, SCYL3, CXCL8, PROCR

Set: CRCGN017_MCF10A.TP53.M_24H:P24
benzo[k]fluoranthene 11.22 um perturbation at 24 h in MCF10A.TP53.M (Carcinogenome)
